Gene set: LJP006 HT29 24H-A443654-10
Species: Homo sapiens
Database: Enrichr library LINCS L1000 Chem Pert
Set type: genes differentially expressed after treatment with a drug or compound
Resource: https://clue.io/

Up-regulated or higher (88):
ABCG1 ADD3 ADH1B ADIRF ALDH5A1 ALDH6A1 ANKRD36B ANPEP BACE2 C2CD2 CCN1 CD320 CFD CLEC3B CRTAP CSRP2 CTBS CTSB CTSC DACH1 DCTD DDHD2 DYNLT3 ECM1 EGR1
ENOSF1 ENPP2 EPHX1 FGFR4 FKBP11 FLRT2 GHR GNAI1 GPX3 HADHA HLTF IFI27 IFI44L IFI6 IFITM1 IGFBP2 IGFBP7 ITGBL1 LEF1 LGALS3BP METRN MME MSX1 MT1F MT1G
MT1H MT1X MX2 MXRA7 MYCN NRN1 NTS PCOLCE2 PDGFRA PDIA5 PDK4 PLS3 PRAME PRKCB RGS10 RPL31 RPL36 RSRP1 SAT1 SCD5 SCP2 SDC2 SH3YL1 SNHG32 SPARC
SRPX SRSF7 SSR4 STX1A TCF4 TIMP3 TNNT1 TRBC1 TSPAN3 TSPAN7 TTC3 TUSC3 XAF1

Down-regulated or lower (71):
SLC16A3, TNFRSF11B, CEACAM1, SPINK1, TUBA4A, LASP1, YWHAE, S100A8, CSE1L, LTF, RAE1, TIPARP, CLTC, PFDN4, RRM2, PNP, GALE, POP4, DKK1, DUSP5, PCNA, SFN, NXN, RNPS1, H2AX,
ADGRG2, MPZL2, CDK1, NIBAN1, CDC6, PLN, JPT2, NOP56, RGS2, GRWD1, KRT18, DNAJB1, PLK2, TP53, S100P, CCNA2, HSPA8, CSTF1, TFRC, POSTN, RFC2, PUF60, SLC12A2, ATP1B1, EIF6,
TES, FGFR2, YBX3, CLTA, ATG3, GAREM1, HMGCS1, TYMS, AKR1B10, CTBP2, UBE2C, MMP7, ILK, GABRP, UBE2I, SCAND1, COA3, CDC20, SKIC8, MRPS12, UMPS
